Set: Roxadustat_Hs 766T
Species: Homo sapiens
Database: Harmonizome dataset Tahoe Therapeutics Tahoe 100M Perturbation Atlas
Description: Roxadustat perturbation in Hs 766T cell line (Tahoe Therapeutics)
Set type: drug perturbation
Association: gene-drug perturbation associations by differential expression of gene following drug perturbation
Measurement: gene expression by RNA-seq

Increased expression (100):
FLNB, NDRG1, TRIO, PODXL, AHNAK, PGK1, ESYT2, EZR, POTEF, GRB10, FOXO1, RICTOR, PLEC, MYH9, TIMP3, CD44, MEF2A, SULF1, ITGA6, BCL2L1, ANLN, RBM39, LAMC1, NAMPT, PALM2AKAP2,
MSN, MYO10, ACTN4, UBA6, KDM6A, ANKRD11, KCNK1, SLC6A6, ZC3HAV1, SLC2A1, PDK3, LDHA, EIF4G2, MAP4K4, FOSL1, TINAGL1, ENO1, PICALM, EMP1, ANKRD33B, GPRC5A, B4GALT5, DDAH1, FHIP1A, PTPRJ,
ATP13A3, ADAM17, HSPG2, ERO1A, FNDC3B, DGKD, PHLDB2, KCNMA1, HERC3, KMT2C, EFHD2, DDX60L, ITGB1, CENPF, ADAM10, HSD17B2, ITCH, SHC1, KDM3A, SLK, LMO7, ASAP2, ADAMTS16, CAMK2D, NEK7,
OGA, NAV2, YWHAZ, EPHA2, ITPRID2, TOP2A, PKM, DOCK5, ETS1, PLS3, IL1RAPL1, KLF7, ENO2, P4HA1, LNPEP, SLCO4A1, USP9X, MYOF, ANXA11, CUL4B, BHLHE40, MED13L, WSB1, LAMA5, SERPINE1

Decreased expression (100):
- CD55 (CD55 molecule (Cromer blood group))
- HSPA5 (heat shock protein family A (Hsp70) member 5)
- TMSB4X (thymosin beta 4 X-linked)
- INTS6 (integrator complex subunit 6)
- TPT1 (tumor protein, translationally-controlled 1)
- NRIP1 (nuclear receptor interacting protein 1)
- UBC (ubiquitin C)
- STC1 (stanniocalcin 1)
- PDLIM5 (PDZ and LIM domain 5)
- RPS8 (ribosomal protein S8)
- HLA-E (major histocompatibility complex, class I, E)
- CNTNAP3 (contactin associated protein family member 3)
- HSP90B1 (heat shock protein 90 beta family member 1)
- ABI3BP (ABI family member 3 binding protein)
- HM13 (histocompatibility minor 13)
- GAPDH (glyceraldehyde-3-phosphate dehydrogenase)
- SCD (stearoyl-CoA desaturase)
- RPS27A (ribosomal protein S27a)
- CDK13 (cyclin dependent kinase 13)
- ST3GAL6 (ST3 beta-galactoside alpha-2,3-sialyltransferase 6)
- RABGAP1L (RAB GTPase activating protein 1 like)
- MARCKS (myristoylated alanine rich protein kinase C substrate)
- RPL39 (ribosomal protein L39)
- FTH1 (ferritin heavy chain 1)
- MYO9A (myosin IXA)
- CANX (calnexin)
- ARF1 (ARF GTPase 1)
- RPL8 (ribosomal protein L8)
- ATM (ATM serine/threonine kinase)
- HMGA2 (high mobility group AT-hook 2)
- IFI16 (interferon gamma inducible protein 16)
- PIBF1 (progesterone immunomodulatory binding factor 1)
- RPL30 (ribosomal protein L30)
- RPLP1 (ribosomal protein lateral stalk subunit P1)
- GNB1 (G protein subunit beta 1)
- THBD (thrombomodulin)
- AGO3 (argonaute RISC catalytic component 3)
- TMTC2 (transmembrane O-mannosyltransferase targeting cadherins 2)
- FOXP1 (forkhead box P1)
- SOD2 (superoxide dismutase 2)
- EXOC4 (exocyst complex component 4)
- RPL34 (ribosomal protein L34)
- SLCO1B3-SLCO1B7 (SLCO1B3-SLCO1B7 readthrough)
- MON2 (MON2 regulator of endosome-to-Golgi trafficking)
- RALY (RALY heterogeneous nuclear ribonucleoprotein)
- RPS12 (ribosomal protein S12)
- PNRC1 (proline rich nuclear receptor coactivator 1)
- HDAC9 (histone deacetylase 9)
- NHS (NHS actin remodeling regulator)
- DPYD (dihydropyrimidine dehydrogenase)
- EIF2S2 (eukaryotic translation initiation factor 2 subunit beta)
- LOC112694756 (uncharaterized LOC112694756)
- TPTEP2-CSNK1E (TPTEP2-CSNK1E readthrough)
- KLF5 (KLF transcription factor 5)
- ATG7 (autophagy related 7)
- RPL12 (ribosomal protein L12)
- CDR2 (cerebellar degeneration related protein 2)
- ERC2 (ELKS/RAB6-interacting/CAST family member 2)
- STAU1 (staufen double-stranded RNA binding protein 1)
- CTBP2 (C-terminal binding protein 2)
- GOLGB1 (golgin B1)
- MECOM (MDS1 and EVI1 complex locus)
- HSPH1 (heat shock protein family H (Hsp110) member 1)
- RSL1D1 (ribosomal L1 domain containing 1)
- PALLD (palladin, cytoskeletal associated protein)
- EIF1 (eukaryotic translation initiation factor 1)
- RPLP0 (ribosomal protein lateral stalk subunit P0)
- DHRS3 (dehydrogenase/reductase 3)
- DOK5 (docking protein 5)
- BLZF1 (basic leucine zipper nuclear factor 1)
- GNAS (GNAS complex locus)
- ZBTB20 (zinc finger and BTB domain containing 20)
- RPS23 (ribosomal protein S23)
- OSMR (oncostatin M receptor)
- NUFIP2 (nuclear FMR1 interacting protein 2)
- ARFGAP3 (ARF GTPase activating protein 3)
- RRBP1 (ribosome binding protein 1)
- ZRANB2 (zinc finger RANBP2-type containing 2)
- SQSTM1 (sequestosome 1)
- IARS1 (isoleucyl-tRNA synthetase 1)
- JAK1 (Janus kinase 1)
- RPL23 (ribosomal protein L23)
- HDAC8 (histone deacetylase 8)
- HIVEP2 (HIVEP zinc finger 2)
- DDX17 (DEAD-box helicase 17)
- RACK1 (receptor for activated C kinase 1)
- SLCO1B3 (solute carrier organic anion transporter family member 1B3)
- BRIP1 (BRCA1 interacting DNA helicase 1)
- S100A10 (S100 calcium binding protein A10)
- HIP1 (huntingtin interacting protein 1)
- MTAP (methylthioadenosine phosphorylase)
- DNAJC3 (DnaJ heat shock protein family (Hsp40) member C3)
- KRT17 (keratin 17)
- PGM3 (phosphoglucomutase 3)
- EFNA5 (ephrin A5)
- FAM114A1 (family with sequence similarity 114 member A1)
- EHBP1 (EH domain binding protein 1)
- RPS25 (ribosomal protein S25)
- RPL27A (ribosomal protein L27a)
- NTSR1 (neurotensin receptor 1)
